Set: CPC004 VCAP 24H-pregnenolone succinate-10.0
Species: Homo sapiens
Database: Enrichr library LINCS L1000 Chem Pert
Set type: genes differentially expressed after treatment with a drug or compound
Resource: https://clue.io/

Up-regulated or higher (10):
COPZ1, CRTAP, GLO1, HNRNPA3, HTR3A, PBX1, PGRMC1, PMEPA1, PTPRC, YME1L1

Down-regulated or lower (5):
ALDH4A1 ANXA2P2 AP3S2 DLK2 P2RY13
